# MAPK12 knockdown 96h HEPG2

Organism: Homo sapiens
Source: Enrichr library L1000 Kinase and GPCR Perturbations
Set type: genes differentially expressed after knockdown, knockout, mutation or overexpression of the named gene
Resource: https://clue.io/

Up-regulated or higher (300):
KLHL25, TSEN34, SCAND2P, KDM8, IRS4, ELOA, KLKB1, DHX58, ULBP1, PKNOX2, BNIP1, CD1D, GATB, MCM3AP-AS1, MED16, SRSF1, ADAMTS13, KLHDC10, CACNB1, RARA, LRIT1, LOC100287590, CAV3, RAPSN, DISC1,
ZNF589, MICOS10P1, PRPH2, CALB2, COQ7, BRIX1, ERCC2, PGC, PDCD1LG2, PTGIR, ALPL, FRMD1, ATG7, SLC14A2, RXRB, TRAPPC11, ONECUT1, KIAA1614, TLX3, P2RY6, CAT, CHRD, HTR7, RELN, RBBP9,
NLE1, CFP, DBH, NENF, CD80, MBOAT7, ZNF710, DYNC1LI1, SDHD, SCNM1, CCT8L2, SNAPC3, KIAA1654, CNGA1, WRAP53, APOE, AGPAT3, C8ORF60, BCL2L11, TREX2, FLCN, CACNA1S, EFR3B, CCDC85B, DNAI4,
MRNIP, ISOC2, PYCR3, DVL2, DRICH1, AQP9, ABHD14A, USP53, ACAD10, GPX3, CBX4, COX7A2, LRTM1, HS6ST1, LMBR1L, PRUNE1, CFI, PIGO, F2RL2, CPNE1, GNL3LP1, ELMO3, IL12RB2, DNAH2, ASIC1,
SLC6A15, CCDC30, GVINP1, LMAN1L, AAK1, GPX5, MAGEA8, CACNG5, PSMC3IP, FLT1, GJD2, IDH2, KCNJ8, ZNF33B, ZNF3, POT1, CPSF4, FBXO38, ST8SIA1, MTERF1, CRELD1, SPAG11A, MRPL20, HES1, TRIM13,
ART1, FAM224A, LIPA, CDK16, ZNF197, TTPAL, UBA6, NPR3, ZNF79, MTTP, CCDC25, IFNA16, TOP3B, ZNF460, NFKB2, CD226, UNC5C, PRKY, CHMP7, PELO, SPAM1, OR1F2P, EDEM2, COIL, OSBPL9,
INPP4B, SCNN1A, HNRNPF, MIS18A, ABCC6, CPLANE2, C11orf71, ALDH3B1, PRY, KIF25-AS1, VNN3P, GADD45A, NBR2, MAPK8IP1, CCDC57, IMPDH2, FN3K, CIDEB, LOC100131510, NEU1, GFRA3, AGBL2, NUP153, ACADSB, ACTB,
POM121L2, ALDH7A1, PTCD2, MYH7B, MRM3, ATP5MC3, KCNMA1, CEP43, PLCB2, NCK1, STXBP5L, HOXA3, CCHCR1, CFAP45, G6PC1, ELP3, HLA-DOA, GLP1R, CPN2, TNK1, F7, CILK1, SYMPK, SIGLEC8, TIAM2,
IL12RB1, PPP4C, ACSM5, RFX1, KCNA4, BRD1, ADCY2, PEX14, SHBG, CCDC7, KIR3DX1, CASP2, KCNJ5, FBXW11, AMELX, KERA, ST7L, TBC1D2B, NDOR1, VARS1, DCAKD, ENPP1, PIGB, PFKFB1, BFAR,
SLC12A4, PLA2G10, FSTL4, KPNB1, NAB2, TADA2A, CNTNAP3B, G3BP1, ZNF696, EXOSC7, VPS28, ARHGEF15, SRSF2, PEX1, CNTN5, NOL10, VPS33A, B9D1, NOSIP, OR7C1, IMPG2, CBLC, PATZ1, HSF2BP, STXBP1,
ITGAL, SARDH, ZNF771, AKT2, EIF6, USP32, SDC1, EMX1, AVPR1A, TAP2, ATP6V0A2, DBP, RPL35A, TMCO6, AP3B1, ACVR1B, ZNF550, DCHS2, ITSN1, ZEB2, ZCCHC4, CAMK2A, HSPBP1, FLOT2, TEX12,
TAS2R16, MEG3, PCDHGA3, H3-4, GP6, CCT8, CACNA1I, PAX1, AFF2, RPL24, HAAO, TMED7, SIRT5, SCML1, DOCK6, KIZ, DTNB, LCMT2, NCAPH2, DLGAP2, PIK3R2, HCK, SLC66A3, RPS27A, CDC37

Down-regulated or lower (300):
ABI2, ACP1, ACSL3, ADARB1, ADCY1, ADGRL1, ADRB1, AOC2, AP2A2, AP3S2, APPL2, ARL2BP, ASIC4, ATAD5, ATMIN, ATP6V1G1, ATXN1, AURKA, B3GNT3, B4GALT2, B4GALT7, BAD, BMP8A, BRD7, BRMS1,
BTG2, BTNL3, C1orf115, CABP2, CACNA1H, CCDC134, CCDC82, CCDC9, CCND3, CCNE2, CD47, CENPI, CFTR, CIITA, CNGB1, CNIH3, CORO7, CPA2, CPLX2, CREG1, DDAH1, DDOST, DDR1, DDX46, DENND4A,
DICER1, DLG1, DMP1, DNAJC8, DNTT, DOCK5, DOP1B, DPF2, DPY19L1, DPY19L1P1, DR1, EEF1A1, EIF2AK1, EIF3J, EIF3K, EIF4H, ENTPD6, ENTR1, EPB41L2, EPX, ERP44, ETV5, FAM168A, FAM186A, FAM3A,
FAM53C, FAT1, FBXL18, FBXO42, FER1L4, FGD1, FKBP6, FLJ13224, FOXE1, FYN, GALNT10, GDF15, GDF5, GLRA1, GLRX2, GNA12, GPD1L, GPR135, GPR25, GPR32, GRB10, GRIK4, GRIN2D, GTF2B, GTPBP1,
GULP1, H2AZ2, H4C2, H4C4, HCRTR1, HHLA2, HIF1AN, HIPK1, HIRA, HPS1, HRH3, HS3ST1, HSD17B11, HTR6, HTR7P1, ICOSLG, IFNA5, IL27RA, IL37, IL5RA, INS, INSL4, IRF8, IST1, ITPKB,
ITSN2, JUNB, KCNH1, KCNK10, KCTD2, KLHDC4, KLHL3, KRT23, LAT2, LBX1, LEMD3, LILRP2, LIM2, LIMK1, LINC01711, LOC399491, LOC441601, LRRFIP2, LRRN2, MAGEC1, MAGEC3, MAN1A2, MAP4K2, MAP6D1, MAPKAPK2,
MAST4, MBD4, MBNL1, MMP8, MNDA, MPL, MRPS22, MTMR8, MTMR9, MUSK, MYO7B, NAT9, NCOR2, NECTIN1, NHERF4, NIN, NLRP2, NPLOC4, NRIP1, NRP1, NT5DC3, NTN3, NXF1, NXPH3, OCRL,
OPRD1, PAAF1, PAK2, PAK4, PAM, PAX5, PCDHGA11, PCSK7, PGR, PHF2, PHLPP2, PIK3R1, PIP4K2A, PKMYT1, PLA2G3, PLCXD1, PLEKHM2, PLIN2, PLSCR1, POLA1, POLE, POLR2A, POMP, PPIP5K1, PPP1R8,
PPP2R5C, PRORP, PTPN9, PTPRR, R3HDM4, RAB3A, RAB3B, RAD54L2, RASA3, RASAL2, RBM15B, REEP2, RHBDF1, RND3, RNF10, RNF139, RNF7, RPL18, RPL21, RPL30, RPL39, RPL7A, RPLP0, RPS15A, RPS23,
RPS4X, RUNX1, SARAF, SBSPON, SCN3A, SEC14L4, SEMA3B, SEPTIN2, SERPINB6, SFRP5, SFT2D2, SGMS1, SH3TC2, SLC25A13, SLC25A42, SLC25A44, SLC35E1, SLC44A1, SLC6A16, SLC7A5, SLC7A6, SLC9A5, SMARCA5, SMG5, SMPDL3B,
SON, SPG21, ST7, STAG2, STX2, STX4, STXBP6, SZRD1, TBL1XR1, TBX4, TCP10L3, TCP11, TEX261, TFIP11, TFRC, THUMPD2, TLK2, TMCC2, TMED5, TMEM127, TMEM50A, TMEM94, TNFRSF12A, TRIB1, TRMO,
TRMT1, TRMT61A, TSR2, TTC21B, TUBA1B, TXNDC9, TYRO3, UBR4, UBR5, UBXN4, UNKL, USP11, USP34, VDAC2, VEGFC, WASHC3, WDR25, ZBP1, ZBTB7A, ZMYM3, ZMYND11, ZNF263, ZNF358, ZNF484, ZNF862
